Liver RNA M12 Module (Tan) PMID26900923
Mus musculus, Enrichr library HDSigDB Mouse 2021

Study: PMID:26900923
Set type: gene signatures collected for Huntington's disease research
Resource: https://www.hdinhd.org/

Genes (587):
Ccl24, Orai2, Slamf8, Evi2a, Asb2, Rinl, Itga4, Apba1, Myo1f, Tlr7, Slc15a3, Treml4, Csf3r, Tspan15, Kcnk13, Degs2, Cd5l, Lpar5, Ifngr1, Batf3, Hvcn1, B3galnt1, Map3k8, Cd33, Grk2,
Fam167a, Tmem268, Cd300a, Sp140, Cyrib, Igsf6, Cep192, Rassf2, Marcks, Tmem132a, Kcnj10, Il1a, Hk2, Rassf4, Oxct1, P2ry13, C3ar1, Cxcl9, Lpxn, Rims3, Sh3bp1, Cd274, Tnfaip8, Atp1b3, Esyt1,
Cd74, Setd7, Fgd3, Tlr1, Dok1, Ckb, Snx20, Ifit2, Gngt2, Plek, B4galt6, Cd52, Gpr183, Folr2, Cd180, Myh9, Akna, Pld3, Emilin2, Cyria, Elf4, Psd4, Dock11, Rab8b, Rgs1,
Plekhg4, Tmc8, Vsig4, Alox5ap, Rab7b, Gbgt1, Ifit1bl1, Itgb7, Tbxas1, Cd84, Cd300lf, Tmc3, Tmem164, Cdca7l, Ubash3b, Leprot, Pcolce2, Capg, Trem1, Kcnj16, Pik3cd, Irf7, Fblim1, Tmsb4x, Cd207,
Gng2, Oas3, Ctss, Lyn, Kcna2, Rasa4, Efr3b, Fnbp1, Prkcb, Mefv, Rnase6, Pou2f2, Flt3, Gab3, Pycard, Slc5a11, Rap1gap2, Necap2, Limk1, Sdc3, Fmnl1, Rhog, Fabp7, Ccdc88a, Ap3m2,
Il10rb, Hcar2, Hap1, Cysltr2, Dck, Rarg, Pkm, Ncapg2, Adrb1, Laptm5, Adam23, Pros1, Gmip, Cd48, Lilra5, St8sia4, Plekhm3, P2ry12, Kif23, Parp14, Plekho2, Adcy4, Eif2ak2, Tnip1, Nxpe4,
Clic1, Psap, Marchf1, Tyrobp, Pilrb2, C6, Ppfia4, Rgs2, Nin, Cd86, Ap1s2, Ehd4, Sirpa, Kcnj9, Btk, Slamf6, Rgs10, Abcc5, Dock2, Itgax, Pfkfb4, Emp3, Msn, Ptger4, Cd300ld4,
Gpr65, Irf8, Tspan13, Cd7, Plekha2, Akr1b7, Msr1, Vav1, Stat1, Slamf7, Ms4a7, Cdc42se2, Runx3, Icos, Tbc1d9, Smc1b, Bend6, Niban1, Cotl1, Cd200r3, Havcr2, Cacna1f, Batf, Plekho1, Cxcr4,
Apobec1, Arhgap25, Cfp, Sting1, Gnai2, Impdh1, Pik3r5, Pdlim4, Tnfrsf11a, Ebi3, Epsti1, Elmo1, Sla, Ksr2, Nod1, Clec1b, Apaf1, Cyth4, Ppp1r9b, Rbl1, Pde1b, Rap2b, Arl4c, Tmem86a, Gltp,
Galnt6, Slc31a2, Wipf1, C1qb, Slc44a2, Nckap5l, Fpr1, Ly86, Abcc1, Siglecl2, Slc16a3, Icam1, Pla2g7, Timd4, Il1rl2, Lgals3bp, Fut4, Sash3, Ifi44, Gdpd1, Marco, Scimp, Pik3r6, Ecscr, Ptprm,
Lfng, Tlr8, Acvrl1, Itgb2l, Mcoln2, Sp100, Casp1, Inpp5d, Irak3, Kif21b, Themis2, Il2rb, Me2, Mgat4a, Cd53, Adcy7, Procr, Prune2, Cxcl13, Asah1, Aldh3b1, Syk, Nlrc4, Pld4, Mcm4,
Apbb1ip, Rnasel, Gpsm3, Slc7a7, Il27ra, Zfp90, Cds1, Snx5, Armcx4, Cyba, Tmem26, Arhgdib, Slc7a8, En2, Csf1r, Cd22, Clec7a, Pitpnm1, Lst1, Ptprc, Arhgap1, Zbtb3, Rcsd1, C5ar1, Adgre5,
Tlr2, Fam111a, Ptpn1, Cd68, Klrk1, Tnfsf10, Atp8a1, Plcg2, Cmklr1, Ctsc, Unc13d, Ptpn22, Ccdc88b, Gpr55, Was, Calhm2, Raver2, Mmp9, Ppp1r3d, Fgl2, Arhgap15, Hcls1, Axl, Evl, Ifit3,
Itpr3, Tnfaip8l2, Spire1, Selenon, Gfra2, Tmem154, Ly9, Ppp1r18, Ncf2, Gbp2b, Ucp2, Fcer1g, Aoah, Cd300e, Arhgef2, Pla2g4a, Adam10, Naaa, Fgr, Lrrc25, Tpcn2, Oas2, Dock10, Epb41l3, Dennd1c,
Fermt3, Stk10, Ehbp1l1, Mmp27, Ust, Itgam, Dnajb13, Aldh18a1, Pik3cg, Adgre1, Jak1, Plxnb3, Vav2, Arhgap30, Tnfaip3, Clec4f, P2ry14, Aif1, P2ry6, Prex1, Spats2, Myo1g, Slc4a8, Arhgap19, Ciita,
Creb5, Arhgap17, Sptlc2, Adap1, Spic, Fgd2, Ccl2, Tmem273, Atp13a2, Rnf180, Rhoh, Cd14, Clec4d, Otulinl, Basp1, Sh3kbp1, Arrb2, Kctd12, Nedd9, Lgmn, Coro1a, Hpgds, Dram1, Sowahc, Cxcl16,
Gnptab, Cracr2a, Plbd1, Ano6, Tlr6, Slc37a2, Ifi30, Tifab, Pkib, Cd83, Ace, Abca9, Adgb, Aim2, Batf2, Evi2, Plekhm2, Ttyh3, Gpr35, Ubd, Ccr5, Rasgrp1, Dmpk, Itgal, C1qc,
Nxpe3, Filip1l, Rab3il1, Chp2, Vcam1, Mbd4, Prdm1, Cd28, Fpr-rs7, Ripk3, Cd300lb, Cytip, Hmox1, Ptgs1, Neurl3, Prokr1, Nckap1l, Tns4, Cd40, Trpv4, Ptpro, Arhgap4, Pip4k2a, Lgals3, Hk3,
Osmr, Abi3, Ptger2, Enpp4, St6galnac4, Parvg, Il10ra, Adamts4, Fli1, Arhgap45, Arg2, Sp110, Wdfy4, Cd72, Wdr1, Lcp2, Myo9a, Tmem229b, Trpv2, Acod1, Ly75, Lair1, Trps1, Iqgap1, Pfpl,
Hip1, Ppm1h, Entpd1, Arl11, Pmaip1, Plcb2, Lmo2, Cd80, Rac2, P2rx7, Stx11, Ncf4, Sh3pxd2b, Tgfbr2, Abr, Il16, Irf4, Nlrp3, Adamdec1, Ankrd44, Nfkbie, Amz1, Relt, Apobr, Bank1,
Loxl3, Tfec, Tm6sf1, Rgs19, Lpcat2, Pram1, Mx2, Ctsb, Ncf1, Tor4a, Fam78a, Samhd1, Gna15, Pigz, Cmpk2, Slc28a2b, Bin2, Cap1, Il1b, Rubcnl, Itm2c, Rin2, Cmtm7, Tor3a, Dapp1,
Hdac9, Card9, Arhgap9, Nfam1, Slc11a1, Psmb8, Arhgef6, Casp4, Slc12a6, Csf2ra, Pak1, Syn1, Stk17b, Ccdc8, Hrh2, Gbp5, Slfn5, Slc38a1, Unc93b1, Csf2rb2, Sv2c, Rftn1, Slc16a9, Arhgap27, Cybb,
Cd163, Tlr9, Rsad2, Soat1, Ptch1, Clec12a, Il18bp, Cd44, Dnaaf3, Runx1, Slamf9, Dok2, Abcg1, Chst11, Ikzf1, Cgas, Selplg, Cxcr6, Hacd4, Hck, Ssbp4, Ckap4, Ticam2, Il2rg, Lyl1,
Sdcbp, C1qa, Slc29a3, Fxyd5, Trpm2, Csf1, Slc8a1, Samsn1, Ccdc148, Sufu, Vasp, Slc2a6
